# Insoluble Proteins Enriched In Striatum Of 5 Wk R6/2 Mice Vs WT PMID29166617

Organism: Homo sapiens
Source: Enrichr library HDSigDB Human 2021
Set type: gene signatures collected for Huntington's disease research
Resource: https://www.hdinhd.org/

Genes (58):
- KLC2 (kinesin light chain 2)
- GATAD2B (GATA zinc finger domain containing 2B)
- TARDBP (TAR DNA binding protein)
- VAPB (VAMP associated protein B and C)
- KIF1C (kinesin family member 1C)
- PDE4D (phosphodiesterase 4D)
- HNRNPA1L3 (heterogeneous nuclear ribonucleoprotein A1 like 3)
- PDE4B (phosphodiesterase 4B)
- ATP2B3 (ATPase plasma membrane Ca2+ transporting 3)
- TJP1 (tight junction protein 1)
- ARHGAP25 (Rho GTPase activating protein 25)
- CAPN5 (calpain 5)
- RNPC3 (RNA binding region (RNP1, RRM) containing 3)
- HSP90B1 (heat shock protein 90 beta family member 1)
- FIP1L1 (factor interacting with PAPOLA and CPSF1)
- PLIN5 (perilipin 5)
- GLUD1 (glutamate dehydrogenase 1)
- RMDN3 (regulator of microtubule dynamics 3)
- LARP4B (La ribonucleoprotein 4B)
- TLN2 (talin 2)
- SRPK2 (SRSF protein kinase 2)
- KIF1A (kinesin family member 1A)
- GLUD2 (glutamate dehydrogenase 2)
- KIF5B (kinesin family member 5B)
- ARHGAP23 (Rho GTPase activating protein 23)
- STON2 (stonin 2)
- RRP1 (ribosomal RNA processing 1)
- IMMT (inner membrane mitochondrial protein)
- SRPK3 (SRSF protein kinase 3)
- HSP90B2P (heat shock protein 90 beta family member 2, pseudogene)
- HNRNPA1 (heterogeneous nuclear ribonucleoprotein A1)
- SCAF1 (SR-related CTD associated factor 1)
- CACNB4 (calcium voltage-gated channel auxiliary subunit beta 4)
- TAOK2 (TAO kinase 2)
- RALY (RALY heterogeneous nuclear ribonucleoprotein)
- SLC25A12 (solute carrier family 25 member 12)
- COL6A3 (collagen type VI alpha 3 chain)
- ADRM1 (ADRM1 26S proteasome ubiquitin receptor)
- ILF3 (interleukin enhancer binding factor 3)
- NCOR2 (nuclear receptor corepressor 2)
- DSP (desmoplakin)
- TRAF3 (TNF receptor associated factor 3)
- PBRM1 (polybromo 1)
- ZNF512 (zinc finger protein 512)
- WNK1 (WNK lysine deficient protein kinase 1)
- GBE1 (1,4-alpha-glucan branching enzyme 1)
- THRAP3 (thyroid hormone receptor associated protein 3)
- CEP170 (centrosomal protein 170)
- LBR (lamin B receptor)
- CDC42BPB (CDC42 binding protein kinase beta)
- PUF60 (poly(U) binding splicing factor 60)
- ENDOD1 (endonuclease domain containing 1)
- KIF1B (kinesin family member 1B)
- BEGAIN (brain enriched guanylate kinase associated)
- PHIP (PHIP subunit of CUL4-Ring ligase complex)
- HNRNPA1L2 (heterogeneous nuclear ribonucleoprotein A1 like 2)
- KCNMA1 (potassium calcium-activated channel subfamily M alpha 1)
- ELOA (elongin A)

Study: PMID:29166617
